Organism: Homo sapiens
Source: Enrichr library MCF7 Perturbations from GEO
Set type: genes differentially expressed in MCF7 cells after a perturbation
Resource: http://www.ncbi.nlm.nih.gov/geo/

Up-regulated or higher (306):
ZNF79, CPEB4, ZG16, IL12A, SEPTIN4, GRIN2C, SLC12A4, TMEM144, INPP5D, CFAP144, FAM78A, LYPLA2, CABYR, RNF157-AS1, UBE3B, DSCAML1, MARCHF8, BIK, GPR87, PLAU, UNC5B-AS1, ACTA2, PDE4A, PDE4C, DPYSL4,
PHYH, SLC17A5, LIMK2, FBXW7, TIGAR, CCNP, DCLK2, FOSL1, GAB1, TMEM158, IL6R, NANOS1, OCM2, SESN3, CIMAP3, SERPINF1, LCA5, LOC101927770, SRD5A3-AS1, ASCL1, CDKN1A, XAGE3, CITED4, ANK1, DOCK9-DT,
FGF18, TAP1, CLCA2, HTRA4, CCM2L, ZNF296, MARVELD2, OAZ3, GADD45A, UPK2, RRM2B, CDIP1, PIK3R3, ISM1, PLK3, SYT11, ESPNL, H19, ZNF423, SOX9, LACC1, FGFR3, KCNB1, PML, ZNF654,
ELL2, LOC646626, KLF17, IBSP, HSD17B7, EPHX1, FAM43A, LOC101243545, PRICKLE2, CPXM2, H3C14, RGPD6, SPTBN5, ASPG, WFIKKN1, RIMS3, ETV7, LOC100505909, TAS2R5, DISP2, LAMP3, FLT3LG, NOTCH1, GLS2, GLIPR2,
INPP1, GBE1, CST6, MAFB, AK1, TIE1, SLC43A2, SNHG14, HES2, PTGER1, LY6H, DRAXIN, RTL5, GGTA1P, CELA3B, CCK, CARD9, SMCR8, SMIM10L2A, DNAJB5, SLC6A19, LINC00324, S100A8, FOS, MYO1A,
CEACAM6, MTRF1L, COL2A1, CDKN1C, GM2A, TNFSF10, PDE6C, CYP2S1, GPR63, CHADL, RASSF4, RCBTB2, OASL, TEX14, LOC646976, CATSPERQ, CALML5, IRF1, LOC100507103, CFAP184, ZNF488, AQP3, DNASE2B, CELF6, TMEM40,
ZBTB46-AS1, WNT4, HSPA4L, EPHA2, FAS, TM6SF1, CXCR4, PI4K2A, CTSL, KANK3, RHBDF2, HSD17B7P2, EFCAB10, FAM197Y2, ABCG4, ADH1C, ZNF473CR, FRMPD2, JAG1, FLJ32790, SMIM10L2B, EOMES, LINC01341, AEN, PGF,
TP53INP1, TNFRSF14, SLC7A8, TCERG1L, PROM2, LINC00589, FLJ45248, USP30-AS1, SPATA18, SLC30A1, TLCD1, TMEM238L, RTL9, GDNF, LY6D, MERTK, MIR22HG, PURPL, XPC, LCE3B, SLC60A1, ZMAT3, NAT8B, XG, CHRNA3,
EI24, CFAP206, CILP, CXADR, TNFRSF10C, RBPMS2, ZNF385A, AQP9, RGS20, TP53I3, NGFR, CFAP74, PNLIPRP2, DLX5, MUC20, CDNF, VASN, GLIS1, ENAM, ERICH5, HDC, ZNF469, CCR7, RNF19B, TMEM132C,
KRT76, TRIM21, CELF3, CCL22, INKA2, SMAD5-AS1, DCX, ZNF750, SIPA1, ALDH2, IKBIP, EFNB1, DNAI3, PPM1D, LRRC19, MAGEC1, TMEM37, ELF3, FUT8-AS1, COLCA1, NUTM2A, LIF, SESN1, C11orf96, PSCA,
PRKAB1, GRHL3, CFAP144P1, SPRR4, GDF15, HOXC13-AS, SNAI3, SLC6A10P, SLIRP-OT1, EDN2, TNFRSF10A, TP53INP2, BTG2, MAFF, TMEM217, BST1, LOC727916, TSGA10, APOBEC3H, TTR, MAK, LOC388572, LOC389607, INSYN2A, STOM,
EGLN3, MOSPD1, KIR3DX1, NACC2, ISYNA1, VWCE, PNPLA3, TLR5, FES, TMEM52, RGMA, PLXDC1, FLVCR2, TMPRSS4, NTN4, DLK2, RAB37, SLC6A8, PLIN2, SHC4, FDXR, POLH, SLC52A1, ROPN1L, MDM2,
SSR4P1, DHRS3, VEGFC, LDLRAD1, NPTX1, TCF7

Down-regulated or lower (294):
AARD, ACRV1, ACSM3, ADAT2, ADORA1, AFAP1L2, ALDH1L2, ALPK1, ANGPT1, ANKRD34A, ANLN, ANP32E, ARHGAP11A, ARK2C, ASPM, ATAT1, ATP6AP1L, ATP8B3, AURKB, BANK1, BEST1, BLM, BORA, BPGM, BUB1,
BUB1B, C17orf75, C19orf44, C1orf216, C20orf96, C2CD4C, C4orf33, C5orf34, CA14, CAMP, CARD18, CCDC110, CDC7, CDCA7, CDH18, CEBPG, CENPA, CENPE, CENPI, CEP57L1, CEP83, CHAC1, CHN1, CHST10, CKAP2L,
CNIH3, CSF1R, CTH, CTXN2, CYP4X1, DAND5, DCLRE1A, DCLRE1B, DENND2B, DEPDC1, DEPDC1B, DGCR8, DHODH, DIPK1B, DKFZP586B0319, DLEU2, DLGAP5, DMBX1, DNAAF4, DOCK1, DOK7, DRC9, DSCR9, DUBR, EFHC1,
ELOVL6, ENPP5, EXOG, EXOSC5, FAHD2CP, FAM133A, FAM218A, FAM229B, FBXO4, FCN2, FGFBP3, FIGNL1, FILIP1L, FIRRE, FKBP6, FKBP7, FKTN, FLT3, FSIP1, FUT3, FUT5, GAS2L3, GDF9, GEMIN2, GFI1,
GLOD5, GNB4, GPER1, GPRASP1, GPX8, GRK4, GRPR, GTSE1, H1-3, H1-5, H2AC1, H4C13, H4C2, H4C3, HCG4, HEMK2, HJURP, HOXA7, HSH2D, IFT56, IL19, IL20RB, JADE1, JAKMIP3, JDP2,
KBTBD11, KCNJ8, KIF12, KIF13A, KIF14, KIF18A, KIF18B, KIF20A, KIF23, KIF24, KIF4A, KLHL35, LINC00052, LINC00239, LINC00260, LINC00471, LINC00659, LINC00665, LINC01410, LMO1, LOC100128239, LOC100130417, LOC100272216, LOC100506282, LOC100506699,
LOC101926935, LOC101927746, LOC101929140, LOC142937, LOC153811, LOC202181, LOC283278, LOC401127, LOC414300, LRMDA, LRP8, LRTM2, LVRN, LYSMD1, MAG, MANEA, MAP4K1, MATK, MBOAT1, MCM3AP-AS1, MDC1, MEIS1, METAP1D, METTL16, MIPOL1,
MIR17HG, MIR29B2CHG, MIR9-2HG, MIR924HG, MPHOSPH9, MST1R, MT1B, MT1F, MT1G, MT1H, MT1L, MT1X, MT2A, MTERF3, MUSTN1, NCAPG, NDC80, NEK2, NEK3, NHLRC3, NMU, NOS1AP, NPR3, NUF2, PARP2,
PCDH8, PCOLCE2, PFAS, PHF21B, PIF1, PKD1L2, PLAAT2, PLEKHG4, PLEKHH2, PLK1, PLK4, PODXL2, POLE2, POLQ, PPFIA4, PPP1R9A, PRSS16, PTK6, PWWP3B, RAD51-AS1, RAD51AP1, RAD54L, RDH12, RDM1, RERG,
RFESD, RHEBL1, RHOH, RNF183, RSKR, RUMY4, RUNDC3B, SAGE1, SALL4, SCGB3A1, SFXN4, SKA1, SKP2, SLC18B1, SLC23A1, SLC24A3, SLC25A12, SLC43A1, SLC7A11, SLCO2A1, SLX4, SPACA5, SPAG8, SPARCL1, SPC25,
SPDL1, SPOCD1, ST3GAL3, STMND1, STYK1, SYCE2, TBC1D19, TCTN1, TERT, THADA, THRB, TICRR, TMEM147-AS1, TMEM161B-DT, TMEM35B, TNFAIP2, TNNC1, TPTE2P3, TRIM34, TRMU, TROAP, TSEN15, TTC5, TTK, TUBAL3,
TUBE1, UBE2E2, URB2, VILL, VLDLR-AS1, WDFY2, WDPCP, WDR35, WDR76, XKRYP7, XPOT, XRCC2, ZBED3, ZMYM1, ZNF112, ZNF285, ZNF876P, ZNRF2P1, ZSCAN12

Set: doxorubicin GSE50650 mcf7:358
Study: GSE50650
